Mrna Expression Human Daoy GSE59598 1
Homo sapiens, Enrichr library RNAseq Automatic GEO Signatures Human

Study: GSE59598
Set type: genes differentially expressed between conditions of a GEO RNA-seq study

Up-regulated or higher (250):
ABLIM1, ABTB3, AC009133.22, ADAMTS12, ADAMTS18, ADGRB2, ADGRV1, AKAP12, AL109923.1, AL589743.1, ANK3, ANO4, APMAP, APOE, ARHGAP28, ARMCX2, ARPC3, ARSJ, ASTN1, ATR, ATXN7L3B, BIN1, BMF, C6orf120, CA12,
CALB2, CAPN6, CCBE1, CCDC136, CCDC90B, CCNL2, CHD7, CLU, CMTM3, CNIH2, CNIH3, COL14A1, COL16A1, COL23A1, COL5A2, COL7A1, COL9A3, COX7C, CPA4, CPXM1, CTHRC1, CUBN, CUTC, CUX2, DCBLD2,
DCHS1, DENND2A, DHFRP1, DIPK1A, DISC1, DNAJC10, DNHD1, DOCK4, DOCK7, DPPA4, DRAXIN, DST, DUSP22, DUXAP9, ECM1, EGFR, ENPP5, EPDR1, ERAP2, ERRFI1, EXTL2, F2R, F2RL2, FABP7, FGF11,
FMN1, FXR1, GALE, GALNT7, GIMAP2, GJB2, GOLGA8A, GPRC5B, GPX3, GRIN2A, H2AZ1, HDHD2, HERC2P9, HEXIM1, HHIP, HLA-DQA1, HMCN1, HMGA2, HS3ST1, HSDL1, ID1, IFT70B, IGF2BP3, IGFN1, IRS1,
ITGA10, ITGA5, ITGA7, ITPRID2, JAKMIP2, JDP2, JPH4, KCNA2, KCNJ15, KCNN4, KDM3A, KIAA0319L, KIF21B, KIF5C, KLHL4, KLHL5, KNTC1, LAMA4, LAMB1, LAPTM5, LDHB, LRRC17, LRRC37A4P, LRRC75B, LSAMP,
MACC1, MAGEA2, MAGEB1, MAGEL2, MAGI1, MAP2, MDFI, MDK, MFAP4, MME, MOXD1, MT1F, NBPF19, NBPF20, NBPF8, NCKAP5, NEK9, NES, NIBAN1, NLRP1, NSUN5P2, NT5E, OBSCN, OGA, OLFML3,
PABPC1L, PADI2, PALM2AKAP2, PANX1, PARD3B, PARP8, PARVG, PDE1C, PDGFRB, PEX11B, PGF, PHTF1, PKIB, PLP1, PLXNA4, POU2F2, PPM1H, PPP2R2B, PRCP, PRICKLE2, PRSS2, PSAT1, PTPN13, PTPRD, QPRT,
RAB15, RAB31, RAB3GAP1, RABL6, RAI14, RARRES2, RCN1, RCOR2, RDX, RGS14, RGS16, RIMKLB, RIMS3, RP11-1415C14.3, RP11-231C14.4, RP11-673C5.1, RPL7, RPS24, RPS27A, SATB2, SCAND2P, SCEL, SCFD1, SEMA3E, SEMA4D,
SEMA4G, SERPINA5, SERPINF1, SGCD, SHROOM2, SIGLEC15, SLC14A1, SLC20A1, SMIM11, SPATA13, SPATS2, SRP14, ST6GAL2, ST6GALNAC3, SYK, SYNJ2BP, TAFA5, TAMALIN, TBKBP1, TCAF1P1, TIAM2, TIE1, TIMMDC1, TIMP2, TMEM255A,
TMOD1, TNIK, TUB, TULP3, UBE3C, UBR5, USP21, USP28, USP54, VAT1L, VCAN, VPS54, VWA5B2, ZCRB1, ZKSCAN5, ZNF185, ZNF252P, ZNF286A, ZNF45, ZNF528, ZNF532, ZNF608, ZNF667, ZNF677, ZNF853

Down-regulated or lower (250):
ACTR1A, PITX1, APOL1, ALDH18A1, CBX6, VAT1, STIP1, KRT18, ERG, ISG15, IGFBP5, AKT1, MYBBP1A, JUNB, EXT1, ZBTB45, FITM2, IFIH1, ACSS2, MTMR9, MFGE8, NR1H2, MYL9, BRD3, CAMK2N1,
GTPBP6, RP11-438J1.1, GPC4, TIMELESS, ESYT2, CA11, KRT8, COL1A2, EZR, EPHA4, NDUFB1, KRT14, C11orf68, MTND1P23, ATP1A3, AP1M1, EPAS1, CCN2, RHBDD2, SCD, WBP2, MX1, ADCY2, OASL, NFATC2,
MTRNR2L4, OS9, THBS1, MAPK8IP2, ALYREF, GNPDA1, PI4KB, ELF3, WARS1, WASF2, STK11, DDB1, MT-ATP6, ADAM19, S100A2, CDC34, CFL1, LPCAT3, RPS29, IGFBP3, AFAP1, PGM5, SUCLG1, BMP6, APOL6,
EFHD1, TUBB3, PLD3, RTN4R, PEDS1, S100A6, EEIG1, MICAL2, TKT, PPP6R1, RSAD2, SPOCD1, GPATCH3, NEFH, DYNC2I2, RUNDC3A, HES1, FHL2, POLR2E, IFIT2, ACTG1, MDH2, TMEM43, CYB561A3, CD9,
OAS1, LY6E, BHLHE40, DAG1, CTSB, EGR1, BAMBI, DIRAS3, DERL1, MLF2, HSPA1A, PTMS, SULF2, BMP7, RAB7A, EFTUD2, ZNF282, CAVIN1, TENT5A, ZNF317, UBBP4, OAS2, TRAM1, ATP5PF, KIRREL1,
IRF9, CEACAM1, SMARCB1, MMP16, PLAAT4, PIP4K2B, GPI, ARF1, GYG1, PHF2, ATP9A, DHRS3, DDAH1, SELENOW, CUX1, NOP16, UQCRC1, NFIC, KARS1, KCTD2, FLOT1, SFRP5, GTF2F1, RELA, TMEM185A,
MT-CO2, WNT5A, PRKAR1B, S1PR2, RP11-343C2.11, OSBPL2, WNK2, LMNA, HES4, ODF2, RIPOR2, PDXP, NUAK1, SLC35F6, PA2G4, POM121, MED24, DAZ3, SOX4, ALDH1B1, SP8, RAC1, CXCL16, RXRG, PLEKHS1,
KRT17, GNA11, KLF4, URGCP, SURF4, ZNFX1, IFITM1, NFIX, SEMA3A, DHX58, TCTA, RNASEK, NELFB, IFIT3, SRF, NAT10, DUSP7, BCL3, PPME1, NKX2-1, SLC25A5, TMEM201, PGAM5, DCAF11, KHSRP,
ALX4, NPR3, RBM47, GPNMB, NDN, TAGLN, C9orf78, TMX2, RHOJ, DCLK2, FPGS, CARM1, DNM2, RIGI, PFKL, COL3A1, CKMT1B, BPNT1, STRN4, BDNF, JAG1, TXNIP, CHERP, PDIA4, CS,
CYB5R3, SLC35E2B, PMEPA1, NPC2, ACTA2, DHCR24, MXRA5, TXNDC5, GBP4, UNC13A, IFIT1, LAMP1, H6PD, OTUD7A, IRF2BPL, CD70, DNAJB6, MYL12A, PYGB, PSMB4, RP11-762I7.5, CEP170B, STMN3, DHX37, PPARG
